Organism: Homo sapiens
Source: Harmonizome dataset NIBR DRUG-seq U2OS MoA Box Gene Expression Profiles
Set type: drug perturbation
Association: gene-drug perturbation associations by differential expression of gene following drug perturbation
Measurement: gene expression by RNA-seq

Increased expression (3):
- RPL31 (ribosomal protein L31)
- MT2A (metallothionein 2A)
- RPS13 (ribosomal protein S13)

Decreased expression (4):
- CLU (clusterin)
- DMAP1 (DNA methyltransferase 1 associated protein 1)
- MYL6 (myosin light chain 6)
- SERPINH1 (serpin family H member 1)

Gene set: BE-51-JY70_0.1uM
Dose=0.1uM, Dutacatib, Cathepsin K Inhibitors targeting CTSK (Novartis, 11560842)
Link: https://pubchem.ncbi.nlm.nih.gov/compound/11560842
